# Marbofloxacin

Organism: Homo sapiens
Source: Enrichr library LINCS L1000 Chem Pert Consensus Sigs
Set type: genes differentially expressed after treatment with a drug or compound
Resource: https://maayanlab.cloud/sigcom-lincs/#/Download

Up-regulated or higher (245):
A2M, ABCG2, ACTG2, ADORA2B, AK4, ALDH1A3, ALDH7A1, ALOX5AP, AP1S2, AP3S1, APOC2, AQP9, ARG1, ARHGDIB, ARPC5, ASH2L, ATAD2, ATG5, ATP5F1C, AZIN1, BIRC5, BPI, CA2, CA4, CALML5,
CAMK2N1, CAPRIN1, CARMIL1, CCNA2, CCND2, CCNE2, CCT4, CD14, CD177, CD48, CD53, CDC42, CDKN3, CETN2, CGRRF1, CHCHD7, CLDN8, COG7, COMMD10, COMMD8, CORO1A, CRK, CRYBG3, CSGALNACT1, CSTA,
CTNNAL1, CTSC, CYBB, DAZAP2, DCBLD2, DCLRE1C, DCTN4, DEFB1, DHRS9, DHTKD1, DLGAP5, EBAG9, ECI2, EIF3E, EIF5, ENC1, ENO2, EPHB2, ERGIC2, EXOC5, F2R, FABP5, FABP7, FAM107A, FAM171A1,
FAR2, FCGR2A, FCN1, FKBP5, FOXF1, FOXG1, GALNT6, GATM, GCA, GFAP, GINS2, GLUL, GNA13, GOLT1B, GPR65, HBB, HBD, HMGB2, HNRNPL, HSD11B2, HSP90AA1, HSPD1, ID4, IDH2, IFIT1,
IFITM1, IGFBP5, IVNS1ABP, KCTD12, KHDRBS3, KRT1, LAPTM5, LCP2, LGALS3, LIPT1, LMNB1, LMO4, LPAR6, LPL, LRIG1, LSM1, LSM3, LYPLA1, LYZ, MAB21L2, MAGEH1, MAGT1, MAL, MAP2K6, MAT2B,
MDFIC, ME2, MED6, MIS18A, MMP12, MNDA, MRPL13, MRPL15, MRPL3, MRPL39, MRPL40, MRTO4, MS4A12, MS4A3, MT1G, MT1H, MT1HL1, MT1X, MT2A, NDUFAB1, NPM1, NREP, NSA2, NUDT21, NUDT4,
NUP37, NUSAP1, ODAM, ORC5, OTULINL, PAICS, PAK1IP1, PCNA, PCOLCE2, PCYOX1, PDE3B, PECR, PEX2, PI3, PLK1, PLN, PLP1, PLPBP, PMP2, PNO1, POLE2, POLE3, PPID, PPP2R3C, PRIM1,
PRIM2, PSMA6, PSMD10, PSRC1, PTGES3, PTPRO, PTPRZ1, RANBP1, RBM3, RBMX, RGCC, RIOX2, RMND1, RNASE6, RNASET2, RNF125, RPA3, RPP40, RPS4Y1, RSL1D1, S100A8, S100A9, S100B, SAMHD1, SCGB1A1,
SDHAF3, SELENOP, SELENOT, SELL, SERPINA3, SET, SIVA1, SKP1, SLC15A2, SLC22A4, SLC25A46, SLC4A1, SMYD2, SNRPB, SNRPB2, SPARC, SPARCL1, SPINK5, SRP72, SSR3, ST3GAL6, SUMO3, SYK, TAF9B, TCEA1,
TDP1, TERT, TEX30, TF, TNFSF10, TPM4, TPX2, TRAM1, TREM1, TSPAN6, TTC1, TTF1, TUBB2A, TYRP1, UGP2, VBP1, YIPF5, YWHAZ, ZIC1, ZNF124

Down-regulated or lower (243):
IL32, PRUNE2, TNFRSF10B, OGN, GCH1, MAPK8IP3, PDGFC, SMARCC2, LUC7L3, QPCT, DDAH1, MXRA5, APOL1, SLC75A1, DDR2, SWAP70, SNAI2, DNAJA3, FADS2, HEPH, SLC38A1, WDR13, BIRC2, GUSB, SQSTM1,
PRAME, HMGCS1, COL16A1, GBP2, AP3D1, COL5A2, NPC1, AEBP1, SCGB2A1, HSPG2, OGT, SLC7A1, RBCK1, ISYNA1, KRT7, AKR1C3, ACADVL, TCEA2, CTSA, NTRK2, ACSL1, ADGRG2, CPB1, NTS, SERPINA1,
ABCB6, FXYD3, VCAM1, TGFBI, HMG20B, CRISPLD2, CSRP1, FBXW12, TIPARP, PNN, FAM50A, IPO13, KAZN, PYGL, SORBS2, TXNRD1, CDH1, EXT1, SCPEP1, ALAS1, TFF1, CLCN7, SCG5, NOTCH1, TM4SF1,
SLC7A5, P3H2, TRIB3, IGF2BP3, KRT19, MMP7, ALOX5, TFF3, CBS, SLC2A6, TNFAIP2, NOTCH2NLA, CYP1B1, TAP1, IGHMBP2, PVALB, PPL, VEGFA, EIF4G3, ALDH1A1, EML3, COMP, CHAC1, DDIT4, SPINT1,
STAT6, PIR, RGS16, CDKN1A, P4HTM, LTBP4, EEF1A2, TNNT1, NFKBIA, CCS, PTGS2, MYH10, COL11A1, FTH1, ARNT2, MAGED1, RTN2, CXCL2, AGR2, VPS13C, DAAM2, COL14A1, SCGB1D2, NPY1R, PRKCZ,
STK38, RND3, MAP7, IRS1, TNS3, ITPR3, LGALS3BP, CTSD, MED13, ANXA10, SLC3A2, CALCA, SEMA3C, PCOLCE, NLGN4X, SPINK1, NME3, RAP1GAP, ECM1, KRT17, SPATA20, MET, RABEP2, NUPR1, PLXNB2,
LRRC15, RFX5, STC2, ABCC1, MAGEA3, HSD17B2, TNFAIP6, ITSN2, NNMT, DHRS2, LARP6, ENTPD4, CSK, SEL1L3, OBSL1, ERBB2, DNAJC12, ASS1, AZGP1, TCIRG1, KCNS3, SLC7A11, VAMP1, CYFIP2, DAPK1,
PFKM, RRBP1, DCLK1, ATP6V0A1, PDGFRL, MGAT4B, HOXC6, BAZ2A, LAMB2, ID1, FNDC3B, MYO6, GATA2, PNISR, TBX3, IGFBP6, PDK4, ASNS, ADGRE5, MGRN1, MVP, HIP1R, MLPH, ETS2, ANKRD27,
MAN2C1, AKR1C2, PCK2, TMEM147, PHGDH, RABAC1, GADD45A, AKR1C1, CFB, AKT1, BIRC3, PDLIM5, HSPB8, STK25, ANK2, GLS, STK26, SFRP4, NDUFV1, PLPP1, COL4A3, IL6, DLC1, SIDT2, KCNE4,
MTCL1, TPD52L1, GRB10, TYMP, FADS3, OSBPL10, SPINT2, VNN1, GOLGA8A, AKR1B1, SSH3, NID2, PIK3CA, CLDN1, WT1, PLEKHM1, TSPO, PLPP2
